Klf1 KO mouse GSE36427 sample 1562
Mus musculus, Enrichr library Gene Perturbations from GEO

Study: GSE36427
Set type: genes differentially expressed after knockdown, knockout, mutation or overexpression of the named gene
Resource: http://www.ncbi.nlm.nih.gov/geo/

Up-regulated or higher (337):
2700079J08Rik, 4930429B21Rik, Abcg2, Abhd4, Acaa2, Acad11, Acadvl, Acsm3, Actc1, Adgra3, Akr1b8, Aldoa, Ammecr1l, Ank3, Ankrd13a, Anp32a, Appl2, Aqp8, Arhgap17, Arhgap6, Arhgdib, Art4, Asf1b, Asns, Atf7ip,
Atosb, Atp13a1, Bace1, Bag6, Basp1, Bckdhb, Bco1, Bhmt2, Bkgd, Bmp2k, Btn1a1, Bud31, Ca2, Cald1, Casp6, Ccdc163, Ccdc82, Ccnb2, Ccng1, Ccnq, Cdc20, Cdc25b, Cdk11b, Cdk2, Cdkn1c,
Cenpt, Cep41, Cep55, Cep70, Cfap68, Chka, Cited2, Cited4, Clic1, Clta, Clybl, Cmas, Cnnm1, Cntnap2, Copa, Cope, Cops4, Cox6b2, Cpsf1, Creg1, Crnkl1, Csf2rb2, Ctnnbl1, Cwc15, Dalrd3,
Dapk2, Dcaf11, Ddrgk1, Ddx3y, Ddx4, Dnajb2, Dnajb4, Dnd1, Dnttip1, Dppa4, Dusp16, Dusp6, Dyrk3, Eapp, Eif2ak4, Eif2s3y, Eipr1, Eno1b, Epb41, Etfbkmt, Etfdh, Exoc7, F2r, Fam117b, Fam43a,
Fbxo6, Fech, Fermt3, Fhod3, Fli1, Frat2, Fut8, Fyn, Gabarap, Gadd45a, Galk2, Gata1, Gatad2b, Gclm, Gdpd3, Gkap1, Gm3373, Golga2, Gpc4, Gpi1, Gpr31b, Gps2, Gpt2, Grap2, Grhpr,
Grina, Gstz1, Gucd1, Gypc, H1f2, H2ax, H2az2, H3c4, Hectd1, Hhex, Hnrnpu, Hoxa9, Hsd17b4, Hsd3b1, Hsd3b3, Hsd3b6, Hspa1b, Idi1, Ifi204, Igf2bp2, Igf2r, Igfbp1, Ilk, Inpp5b, Irgm2,
Irs2, Itga2b, Josd1, Kctd10, Kdm3a, Klc3, Klf15, Klhl22, Lgals1, Llgl2, LOC100048499, LOC100504952, Loxl2, Lrrc41, Lrrc42, Ltbp2, Lyl1, Mad2l2, Maged1, Malat1, Man2c1, Mcm3ap, Mcrs1, Mdfic, Mdk,
Mdm2, Minpp1, Mkrn1, Mrap, Mrpl45, Mta3, Mthfd2, Myo5b, Ncapd2, Ncoa3, Ndrg2, Ndufa11, Nelfb, Nfe2, Nid2, Nrgn, Nrip3, Nsmaf, Id3, Ostf1, Otub2, Pabpc1, Pacs1, Pafah1b3, Papola,
Papolg, Pbx1, Pcyt2, Pde9a, Peli1, Pelo, Pfkm, Phactr2, Phc1, Phkb, Phlda1, Phlda2, Phlpp1, Plac1, Plac8, Plcl2, Plgrkt, Plk2, Plxnd1, Pon3, Ppp1r14a, Ppp2r1b, Ppp4c, Ppt1, Prdx3,
Pros1, Prpf6, Prpf8, Psmb2, Psmc3, Psmd8, Ptger3, Rab12, Rab27b, Rabgef1, Racgap1, Rai2, Ralb, Rasa3, Rb1, Pan2, Reln, Rgs10, Rgs19, Rnf135, Rnf6, Rps4l, Rsl1d1, Rsu1, Samd8,
Sap30l, Scamp1, Sec13, Sec14l2, Sec61g, Selenbp1, Septin10, Septin9, Sgce, Sirt7, Slain2, Slc15a4, Slc16a1, Slc38a5, Slc3a2, Slc7a12, Smc5, Smdt1, Smim3, Snap47, Snx9, Spag5, Spats2, Specc1, Spry1,
Sra1, Srebf1, Sri, Ssbp2, St3gal5, St3gal6, Stk11ip, Susd6, Syncrip, Taldo1, Tcf19, Tcf7l2, Tcim, Tenm3, Terf2, Thbs1, Tirap, Tmcc2, Tmem131l, Tmem9b, Tnnc2, Tnni3, Tpd52l1, Tpx2, Trappc6a,
Trib3, Trim10, Trim24, Trim28, Trim41, Trip6, Trpv2, Trrap, Tspan32, Tuba4a, Tubb6, Tubg1, Tuft1, Uba7, Ubxn1, Unc119, Urod, Uros, Uty, Vangl1, Vps28, Vwf, Washc4, Wdfy3, Wdr45,
Wdr87, Ypel5, Zc3h18, Zeb2, Zfand6, Zfp1, Zfp101, Zfp212, Zfp61, Zfp93, Zfp948, Zscan26

Down-regulated or lower (263):
Nepn, Slc25a38, AU020206, Klra21, Ifi202b, Ifrd1, Mt1, Pnpla7, Ermp1, Ftsj3, Homer2, Isy1, Actr6, Ank1, Chchd10, Txlng, Serpind1, Anp32b, Gzmf, Kel, Ipo7, Rhd, Tfrc, Ipp, Klhl21,
Adam10, Ppid, Siah1b, Mydgf, Nup210, Inhca, Ppm1g, Cop1, Commd6, Olfm1, Arl6ip6, Arfgap3, Hbb-b1, Mrpl42, Nsun2, Plek2, Vma21, Prps1, Nhp2, Mepe, Ankrd49, Echdc1, Nme3, Pabpc4, Plce1,
Uchl5, Mgst3, Mt2, Mtm1, Klhdc2, Npm3-ps1, Pld4, Xpot, Emc10, Rhobtb2, Pth1r, Cd59a, Ptpmt1, Ndufs2, Noazfp, Ssr3, Zfp871, Irf7, Ireb2, Nudt19, Ccl3, Kti12, Cyp4b1, Csde1, Klf1,
Ctbp1, Prl4a1, Slc22a4, Hnrnpf, Saraf, Ptp4a3, Sgk3, Mtfr1, Mmaa, Wdr83os, Trim59, Alad, Rhoa, Psmb7, Col11a1, Ccnb1ip1, Gm2223, Inha, Hebp1, Zfp354c, Rcn1, Gmpr, Ndufaf4, Hemgn, Add2,
Efhd2, Tmem41a, Psip1, Tubgcp5, Prr13, Rpl17, Gm14434, Spns2, Stx2, Tfdp1, Saa1, Srgn, Pou3f3, Larp1, Dmtn, Zbtb1, Mrpl9, Cck, Zdhhc14, Polr1d, Prl8a2, Blvrb, Alg5, Tinagl1, Hspa12b,
Rmnd5a, Cyb5r4, Drap1, Pigq, BC048403, Rabggtb, Raly, Scoc, Cdc50b, Eef1a2, Gzmg, Fbxo8, Hoxb13, Tasp1, Kcnn4, Memo1, Ackr3, Acss1, Fads1, Ahsp, Gm5643, Bpgm, Slc16a6, Ccdc71l, Hbb-b2,
Tbc1d24, Pheta2, GM19831, Kmt5a, Utp18, Gm6402, Pklr, Aldh9a1, Wnt7a, Eif1ax, Gnl3, Gzmd, Ctse, Uchl3, Foxn2, Dhrs11, Tmed5, Ankrd40, Dck, Birc5, Isca1, Hprt1, Lbr, Htatip2, Prl2c2,
Hmgb3, Gm8096, Icam4, Cldn13, Sfr1, Hrh4, Rlig1, H2ac23, B2m, Smco4, Fbxo33, Tsx, Zmynd19, Comt, Xlr5a, Dlk1, Lrrc56, Arl1, Slc20a1, Pals2, Nmd3, Dhh, Pim2, Josd2, Zfp39,
Opn3, 6720475J19Rik, Ermap, Ccne2, Arrb1, Slc25a46, Slc4a1, Snhg8, Dnaja4, Tmlhe, Hdac11, Triobp, Xrcc5, Pycr2, Gipc2, Fos, Apeh, Pola1, Abcb6, Apob, Pom121, Cd24a, Nmnat3, Med20, Noct,
Slc27a3, Tmc6, L2hgdh, Adcy7, Acyp2, Noa1, Mst1, Eif4a2, Birc2, Selenot, Arl6ip5, Setd3, Spp1, Bcap29, Asb17, Myc, Serpinb9g, B3galnt2, Acp5, Abcg4, Uxs1, Acot11, Tcp11, Tfam, Dusp1,
Ubac1, Tmem267, Sp3, Atf1, Usp38, Xist, Ybx3, Cdc7, Ankrd13c, Cacna1g, Slc25a37, Zcchc9, Rpia
